ACAD8
Homo sapiens, Enrichr library LINCS L1000 CRISPR KO Consensus Sigs

Set type: genes differentially expressed after knockdown, knockout, mutation or overexpression of the named gene
Resource: https://maayanlab.cloud/sigcom-lincs/#/Download

Up-regulated or higher (246):
FBP1, SPRY2, SLC20A1, SNAI2, ABHD6, GOLGA8A, OSBPL10, SEMA5A, ADGRL2, DCHS1, SULF1, SMARCC2, STK39, MAP3K5, RGS5, NAV2, HEY1, S100A4, TPBG, PHLDA1, PPIC, CADM1, EXPH5, CANT1, TXNDC9,
IGF1, TMEM158, LAMB1, RHOBTB3, SLC16A6, KRT20, ACTG2, NBPF10, P2RX5, MMP7, PTPRD, ENPP1, CDK13, PIK3C2B, DEFA5, NRCAM, ALAS1, COL3A1, CNR1, HS2ST1, CTSC, PPARG, ACAT2, PLEKHM1, POSTN,
TFF3, BGN, EDNRA, SERPINB5, TUBB4B, ISG15, FGFBP1, ATP10D, ROBO1, ENTPD4, CAMK2B, NR2F6, MLLT3, RGS13, DLC1, CST1, ATP8A1, RB1, CHRNA1, MCCC2, TBX2, S100A11, NOTCH2NLA, ZMIZ1, AKR1C2,
SH3BGRL3, LMO2, BTG1, SERPINA1, FGFR1, TRAF5, DACH1, SLC39A6, COL6A3, RIN2, MTUS1, HYOU1, DIP2A, SLCO1B3, MICAL2, TUBB2B, ABHD2, HSPA5, PRR7, CHN2, ENTPD3, LYZ, MCAM, KRT23, PHACTR2,
ADGRF5, TMEM176B, GNG11, IARS2, AMIGO2, SLC24A3, ARHGEF40, ZNF91, PSMD11, DAB2, CDK5R1, CRABP2, ATP8B1, HERC6, ICA1, MAFB, SGK1, SLCO4A1, PAX5, CCN1, KRT18, CXCL14, NFATC3, IGFBP5, RGS16,
RFTN1, CD9, NEBL, DOCK4, ABCB1, MKNK2, TXN, PLS3, PSD3, FILIP1L, GBP2, STAP2, FZD10, GNAS, PSMB8, TTC28, THBS4, KMT5B, QPCT, CDKN2A, CCNB1, MLLT11, TAOK1, ACSL5, CTSZ,
A2M, FN1, SPOCK1, IRS1, DYNC1LI2, TIMP1, PDGFD, GPX2, HSD17B6, MGP, SWAP70, APOLD1, LPAR1, VWF, AMACR, SOCS1, CEMIP, HPGD, GLUL, ABLIM1, COL4A1, SLC35D1, HAUS2, GPSM2, CAMKK2,
TNFRSF11B, VEGFA, PCP4, CRYBG1, SLC7A5, SPINK1, PPIB, KLK12, ZNF160, ECM1, SDC2, ASPN, HLA-B, MYH11, WIF1, NFAT5, ZNF721, RAB15, MET, CDKN1A, SFRP4, TRPS1, PPP1R13B, ZIC1, TRIM29,
SNX7, MAP7, HSPA1A, VDAC1, CST4, GRK5, PLXNA1, ID1, SLC39A8, RASGRP3, PDE4D, PCDH9, MMP9, BASP1, NEDD9, TMEM204, DPYSL3, TSPAN5, MAOA, MITF, MMP2, HOPX, IFI6, BRD2, THBS2,
RCBTB2, PDIA3, ACTA2, NCALD, TCIM, FSTL1, TNS3, SALL1, SMAP1, TGFBI, HMGCS2, CACNA1D, LONP2, ACSL1, TDO2, ARHGDIB, SLC75A1, GLA, DOCK9, MAF, ITPKB

Down-regulated or lower (244):
ABHD10, ACOT9, ADA, ADA2, ADD3, ADH1B, AFF1, AKAP12, ALDH2, AMDHD2, ANXA3, ANXA4, APOBEC3G, ARPC1A, ASS1, BAMBI, BBOF1, BEX1, BEX4, BIRC3, BLVRB, BPI, C7, CA2, CAPNS1,
CARMIL1, CASP10, CAV1, CCL20, CCNB1IP1, CD48, CD99, CEACAM8, CETN2, CFB, CGRRF1, CHMP4A, CHRDL1, CLCA2, CLDN10, CLGN, CLMN, CNPY3, COL4A5, COQ8A, CP, CPEB1, CPOX, CPVL, CSF2RA,
CSGALNACT1, CSTA, CTNNB1, CTSG, CXCL12, CYBRD1, DAXX, DCK, DCUN1D4, DDX3Y, DEFA4, DEFB1, DENND1A, DEPP1, DLK1, DNAJA3, DNAJC6, DNTT, DOK5, DUSP5, EAF2, EIF1AY, EIF1B, EMP3, ENPP2,
ENPP4, EXTL2, F2RL1, FAM117A, FAM171A1, FGFR3, FGG, FHIT, FIS1, FKBP1B, FOLR1, FXYD3, FZD6, GAL, GATM, GFPT2, GINS1, GMPR, GNG7, GNPTAB, GPD2, GPRC5B, GPX1, GPX3, GYPC,
HACD1, HAUS4, HBD, HMGA1, HOXB2, HPCAL1, HSPA12A, IL2RG, INAVA, INPP5F, ITGA4, ITM2C, ITPR3, JCHAIN, KAZN, KDM5D, KLF2, KLK5, KLK7, KLK8, LBP, LCN2, LGALS2, LSM4, LTF,
LY6D, MAGEA3, MAGEA6, MAGEB2, MAGED1, MALL, MAMLD1, MDK, MLF1, MMP8, MPP1, MRPS33, MS4A3, MSLN, MSMB, MUC1, MUC16, MUC4, MUC5B, MYNN, MYRF, NAMPT, NCOA4, NDN, NEFH,
NHERF1, NIPSNAP2, NLRP2, NMT2, NPTX2, NQO1, NR0B1, NSG1, NVL, NXN, OPHN1, OSTM1, PCNA, PDE4B, PDK1, PDZK1IP1, PENK, PFKM, PI3, PIEZO1, PIP5K1B, PIR, PLAC8, PLAGL1, PLCB1,
PLP1, POLE2, PRKAR2B, PRKCB, PRKCQ, PROM1, PRPS1, PRTN3, PSMD10, PTGES, PTX3, PUF60, RAB4A, RAD54B, RARRES1, RBM47, RBP1, RNASE2, RNF141, RNF144A, RPS4Y1, S100A7, S100A9, SCD5, SELENOW,
SELL, SEPHS1, SERPINA5, SERPINB9, SFRP1, SHTN1, SINHCAF, SLC15A2, SLC22A4, SLC25A14, SLPI, SNAP25, SNX10, SOX11, SPON1, ST6GAL1, STIMATE, STK10, STK32B, STOM, SUB1, TCN1, TFAP2C, TFDP2, TFRC,
TIMM9, TMEM164, TMEM231, TMEM38B, TMOD1, TMT1A, TNFAIP8, TNFSF10, TNNT1, TPM2, TSNAX, TSPAN7, UCHL1, UGCG, VAMP5, VRK1, WFDC2, WT1, XK
